# atropine-1768

Organism: Homo sapiens
Source: Harmonizome dataset CMAP Signatures of Differentially Expressed Genes for Small Molecules
Set type: small molecule perturbation
Association: gene-small molecule associations by differential expression of gene following small molecule perturbation
Measurement: gene expression by microarray

Increased expression (98):
ALDH3A2 ARHGAP35 ARHGAP4 ARL6IP4 ARPC4 ARR3 ARVCF BICD1 BNIP1 BTG2 CAPN10 CBFB CDC123 CDV3 CREM CST3 CTDP1 CTRL CYP2D6 DCAF15 DDX11 DDX3X DNAJB1 DNAJC1 ELMO2
EXOSC4 FXR1 GABRA4 GBA1LP GFUS GNPTAB GNS GSTZ1 H2AC17 HDAC5 HFE HMOX2 HNRNPR HNRNPU HOXB5 HP1BP3 INTS5 IP6K2 IPO8 IRF4 ITGA7 KIF3C KMT2A KRT17 KYNU
LAD1 LAT2 LRP3 LSM12 LSM7 MAP4 MCL1 MCM3AP MED21 MOXD1 MTERF4 NOS1 OGDH PCOLCE2 PFDN6 PIGR PIK3IP1 PNMA3 PPIEL PRELP RAB3IL1 RAB5C RASSF4 RBMS3 RNF141
SATB1 SEMA4G SLC5A5 SNAPC4 SPN TAF1 TAF12 TEX261 TGM5 TMCO6 TOX4 TRIP11 TRMT61A USB1 VAC14 WDR4 WHR1 XRCC4 YLPM1 ZMAT5 ZNF142 ZNF419 ZNF43

Decreased expression (100):
RBM4B, USP32, SEH1L, STAU2, ATG9A, KCTD3, XAF1, ZEB2, CS, HERC1, DSN1, PXMP4, ERBIN, F3, YEATS4, RINT1, ZZZ3, SUOX, ADCY7, OGFRL1, MOCS2, FAM3C, DMXL1, FBXO34, GNG10,
CSK, SLC36A1, ZNF432, RBM47, ABHD3, DAPP1, TRHDE, RALA, COPS5, SMURF2, ZNF426, PRELID3B, RGS13, PPM1G, YEATS2, CTSH, TMEM53, UBA5, DENND4A, STK26, RBL1, NUCB2, TOM1L1, CHORDC1, STARD8,
DBF4, ANXA5, STIL, LINC00339, WDR82, MAGEF1, GPR183, MTMR6, AGO3, MRPL33, PIN1, ITPRID2, PRPF38B, CEBPZ, NAA50, AP5S1, WASF1, SECISBP2, ITGAL, AHR, XPC, TCTN2, CFL1, TAF2, VPS52,
TTF2, LARS1, NEMF, ASB8, LRP5L, CD69, WDR11, YARS2, GUSBP3, PNRC1, ACTL6A, ZNF665, RP2, ACADM, LIMA1, TMA7, SKA1, PIK3C2A, STXBP3, CHRNB2, LXN, TNRC6B, WDR47, ZNF273, TMEM267
